Diclofenamide
Homo sapiens, Enrichr library LINCS L1000 Chem Pert Consensus Sigs

Set type: genes differentially expressed after treatment with a drug or compound
Resource: https://maayanlab.cloud/sigcom-lincs/#/Download

Up-regulated or higher (244):
A2M, ABCC3, ACSL5, ADD3, ADGRF5, AKR1C3, ALDH1A1, ANXA1, ANXA4, AOC1, ARHGDIB, ARHGEF40, ASB13, ASPH, ASPN, ATP2B2, ATP5F1E, ATP6V1D, AURKA, AURKB, BDH2, BGN, BIN1, BIRC5, BUB1,
C4BPA, CACNA2D2, CADM1, CAPZB, CASP1, CAV2, CBX3, CCNA2, CCNF, CD302, CD84, CD9, CDC20, CDH17, CEACAM6, CFTR, CHAC1, CHN1, CIT, CLEC2B, CLNS1A, CLTC, CNBP, CNPY3, COL3A1,
COL5A2, COPS7A, CPA3, CRK, CTSZ, CXCL14, CYP27A1, CYP2J2, CYP4B1, DAAM2, DAB2, DDX5, DKK3, DLGAP5, DNASE1L3, ECM1, EDAR, EDNRA, EFR3A, EIF1AX, EIF1AY, EIF3E, EIF3H, EIF5B, ELK3,
ELN, EPB41L4B, EPHA3, EPHB2, EPHX1, ETNPPL, EVI2A, FABP1, FAM13A, FAR2, FBLN1, FERMT1, FGFR3, FHOD1, FILIP1L, FNTA, FRZB, GALNT6, GATM, GGH, GJA1, GNAI1, GNAS, GOT2, GPM6A,
GPM6B, GUCY1A1, HAMP, HAT1, HNMT, HOPX, HOXD1, HPGD, ID1, IER3, IFI44, IFI44L, IFIT1, IKBKE, IL13RA2, IL1R1, ITGA6, ITGAV, ITPKB, KRT20, LAPTM4B, LBH, LGALS3, LIMA1, LIMCH1,
LIMS1, LPAR1, LRRN3, LSM6, LUM, MAPK13, MECOM, MERTK, MET, MFAP2, MGLL, MMP10, MXRA5, MYLK, MZT2A, NCAPH, NDFIP1, NDNF, NECTIN3, NELL1, NGRN, NPM1, NR2F1, NRIP3, NSL1,
NXN, OAS1, OGFOD1, OSBPL3, PAK1, PCMTD2, PDGFC, PDLIM1, PDZD2, PELI1, PFDN5, PHLDA1, PKM, PLEKHB1, PLK1, PLS3, PON2, PPT1, PRR5, PRSS21, PTGDS, PTN, PTPRZ1, PVALB, QDPR,
RAB13, RAB15, RBM3, RBM34, RCAN2, RGCC, RHOBTB3, RNASE1, RNF128, RPS26, RPS4Y1, RRS1, RSL1D1, S100A10, S100A11, S100A2, S100A6, SCGB1A1, SELENOP, SEMA3A, SERPINI1, SFTPA2, SFTPB, SFTPC, SGCB,
SH3BGRL, SHROOM2, SKP1, SLC20A1, SLC38A4, SLC3A1, SMAD1, SMARCA1, SNX7, SORL1, SPATA20, SPINK1, SRP9, ST3GAL6, STK10, STUB1, STXBP6, SUV39H1, TCEAL9, TGFB1, TGFB3, TGFBR2, TMBIM1, TMEM204, TMEM223,
TNS3, TOB1, TPSAB1, TPSB2, TRAF5, TRIP13, TSPAN8, TUBB4B, TXNDC9, UQCRB, UXS1, VIL1, VPS72, VWA1, YWHAE, ZBTB20, ZNF395, ZNF586, ZNF589

Down-regulated or lower (244):
C3, PTS, HIPK1, INSM1, MAMLD1, NRP1, SLC7A1, FCGBP, DSC3, MT1M, SIDT2, SLC7A5, CLDN7, SERPINA3, HSPA1A, TBC1D9, SLC33A1, CELSR2, SCN3A, MIS18BP1, BPIFA1, SIAH2, CLIC4, STC1, GABRP,
WWOX, NLGN4X, SLC38A1, RARRES1, SLC6A14, ANKRD10, DLD, DDIT4, PTGES, PYGB, TCAF1, P4HB, PROM1, HSPA13, PCP4, HMGCS1, IFI30, GFPT1, IRS2, UPK3B, LGALS2, ADCY1, NR2F6, SACS, TAP1,
BEX1, PSMD2, DRC9, FGF13, PPM1D, FCGR2A, ASNS, CFD, HK2, KRT14, CCN5, PSMB9, DNAJB9, DNAJB4, MLF1, MUC5AC, OSR2, S100P, SINHCAF, DSP, INHBA, TARP, ISL1, COCH, TRRAP,
PSCA, KRT7, POLG2, NBEA, GAS1, CLGN, AGTR1, LYPD3, RNFT2, ALDH1A2, CEP57, MUC5B, GREB1, SRPX, PMP22, DHCR24, TBC1D31, PRKAR2B, TFF1, NT5E, KLF4, CNN1, PLA2G2A, NVL, ALDH3A1,
AHI1, IL6, PEG3, EPN2, SLC24A3, CHI3L2, ARHGAP29, EDEM1, PDGFRL, MLPH, ALDH3A2, GFPT2, SPEN, MSMB, MAOA, GALNT12, SERPINB7, HERPUD1, FCGR2B, DNAJB6, CSTA, AACS, SLC39A6, DPYSL2, HLA-DQA1,
ZNF318, TRPM4, SIKE1, LDOC1, ADH1B, NOVA1, SH3YL1, CFB, NUDT11, SLC25A37, SERPINB2, GRB10, SCGB1D2, TYMS, FRY, SLPI, MT1G, OPN3, LXN, BASP1, TMEM45A, CANT1, MFAP5, RRAS2, INSR,
SCGB2A2, PXMP2, S100A14, NAMPT, G0S2, TIMM9, ERMP1, RTN1, IRF8, APBB2, DSE, NKX3-1, PTGER4, DHRS2, LTF, BAG3, TENT5C, DHCR7, HOOK2, FADS1, NUCB2, RCAN1, IKZF1, SLC39A14, MBOAT7,
ADAMTS1, SLC19A2, TSPAN1, SRGN, NR1H2, LOX, DES, FABP4, COMP, ARMCX1, CDH2, KRT19, USP7, ACKR1, TSPYL5, HSPA6, PIP, TMPRSS3, PPL, MNDA, CYP1B1, PHGDH, JAK2, MAGED1, LY86,
CXCL12, PNMA2, CCNG2, S100A8, KLHL24, MEIS1, PTGER3, SMIM7, OXTR, AKAP12, TMSB15A, DCLK1, POU2AF1, STAR, SCG5, SLC5A6, R3HDM2, SIK1, ADIPOQ, SOX11, RALGPS1, FKBP11, DEGS1, PSAP, LILRA2,
FSD1, GCNT1, CD200, HOXC6, RSRC1, CD55, NFIL3, KIF1B, NSDHL, NANS, INSIG1, VLDLR, FMOD, RNH1, SFRP1, FHL1, MAP7, UFL1, KRT81
